Organism: Homo sapiens
Source: Enrichr library RNAseq Automatic GEO Signatures Human
Set type: genes differentially expressed between conditions of a GEO RNA-seq study

Up-regulated or higher (250):
ABCB1, ABHD6, ABLIM3, ABTB2, ABTB3, ACVR1C, ADGRB2, AFDN, AKAP13, AMIGO2, ANGPTL4, ARHGAP26, ARHGEF28, ARID5B, ARL4C, ATP1A3, ATP2C2, B3GALT5, BAMBI, BMP8A, C1orf116, CACNA1G, CACNB3, CAMK1D, CASZ1,
CCDC110, CCN2, CCN3, CD24, CD47, CDC42EP3, CEMIP2, CGN, CHKA, CHRD, CHRM4, CHST11, CLU, CNTNAP2, CORO2A, CPT1A, CRABP2, CRYBG2, CRYM, CSPG4, CTAGE4, CXCR4, CXXC4, CYP4F22, DHRS2,
DIPK1A, DLL4, DMBX1, DPYSL5, DRAXIN, DYRK3, EFNA5, EFNB2, EFR3B, ELF3, ELOVL3, ENO2, ENPP1, EPHB2, EPHB3, EPPK1, ETS1, FA2H, FAM124A, FAM222A, FAM81A, FHDC1, FLNB, FOXO6, FRY,
FSD1, FYN, GAB2, GABRQ, GALNT10, GATA6, GDF11, GDPD5, GLI2, GNAL, GPRC5B, GREB1L, GRHL1, GRK5, HEG1, HES2, HEY1, HLA-DRA, HLA-E, HLA-F, HOXD8, HPCAL4, HSPA12A, HSPB8, IL17RD,
ILDR2, IQGAP2, IRS2, KALRN, KAZN, KCNS3, KIAA0513, KIF21B, KIF5C, KLC3, LAMA3, LFNG, LGI3, LMCD1, LMO7, LRAT, LYPD3, LYPD6, MAGEA2B, MAP2, MAPK8IP2, MAPKBP1, MAPRE2, MBOAT2, MCAM,
MED12L, MEF2C, MGLL, MLLT3, MOB3B, MPZL1, MSRB3, MSX2, MT1X, MTSS1, MUC3A, MYBL1, MYO6, NANOS1, NCAM1, NES, NEURL1B, NGFR, NKX3-1, NKX6-1, NOVA2, NRGN, NXPE3, OLFML2A, OSBPL6,
PAG1, PARM1, PBX3, PCDH1, PCYOX1L, PDE2A, PDLIM1, PDLIM3, PGM2L1, PHOSPHO1, PIP4K2A, PLCG1, PLXNA2, PMEL, PMEPA1, PPARD, PPP1R14C, PRAG1, PRKCQ, PRSS23, PRSS35, PSMB9, PTGS2, PTPRU, RAB31,
RAB3B, RAB3D, RAB3IP, RAB6B, RASA4, RASD2, RBM20, REEP1, RGL1, RGS9, RHOU, RNF24, RTL5, RUNX1, RUNX2, SCAMP5, SCN1B, SEMA3C, SEMA3F, SEMA6A, SEPTIN3, SEPTIN4, SERPINB9, SERPINI1, SGPP2,
SH3BGRL2, SLC25A4, SNAI3, SNN, SORBS1, SOX2, SOX8, SPNS2, STAT4, STON2, STOX2, STX11, STXBP1, SULF2, SYNGR3, SYTL2, TAOK3, TBC1D1, TENM3, TENT5A, TENT5B, TEX19, TFCP2L1, THBS1, TINCR,
TLE1, TMCC2, TMEFF1, TMOD1, TMOD2, TNFRSF11A, TPPP, TSPAN12, TSPAN18, TSPAN33, TSPAN7, TTC9, TTLL7, TUBA1A, TUFT1, UBE2SP2, UNC5B, VGF, VWA5B2, WNT6, WNT7B, ZBTB18, ZCCHC12, ZHX3, ZNF503

Down-regulated or lower (250):
NELFCD, TLCD3A, CLCF1, PSMG4, NFU1, GPER1, ZACN, COX18, UNK, PDCD2L, TRIM65, LRFN4, ITPKB, EXOSC6, MTA2, GTF2IRD2B, RAMP1, RCC1L, FAIM, AVEN, PBDC1, CASP8, SAMD13, ANP32B, U2AF2,
C11orf68, GATA2, ZNF689, DNAJB12, MTHFD1L, NLRX1, SBNO2, CHST3, IL15RA, TRIM7, MYD88, PDE4B, HEXIM2, ZNF621, ALG1, FIZ1, YARS1, ANAPC13, CUTC, UROD, PATZ1, GPX8, SMARCB1, ALKBH3, C22orf39,
ADI1, HDGF, NR1H2, TMEM35B, TP73, COQ9, FERMT1, ZNF784, GSTO1, DCPS, SACK1H, ZBTB2, FMC1, INTS14, HCFC1, TYMS, COA7, ZC3H7B, UNG, KEAP1, NAGPA, SLC12A8, PHF5A, ZCCHC3, SQSTM1,
NIP7, PSMB5, EPC1, CRLS1, STAT6, IVD, IFIT3, SEMA4C, ATP5F1AP10, MLKL, NMI, HMGA2, BTN3A3, TMEM101, MRPL15, KCNN4, COMT, PDCL3, CD37, MSTO2P, HOXB8, AAMP, KCTD15, HMGB2, NSMAF,
CCDC51, ATG7, RPL7L1, ZNF696, NIPAL2, ARFGAP2, AS3MT, PLEKHN1, SMIM3, BCL2L2, SLC19A1, ZNF587B, MARVELD1, HDAC7, TRIB3, NOS3, RAB22A, ING5, CERS2, SERPINH1, SLC43A3, DIS3L, KAT6B, CIAO2A, COA6,
RMI2, MARVELD3, SH2D4A, LTBR, RIN3, METTL8, THTPA, LANCL2, PPRC1, OGFOD3, HOXB9, CEBPG, MISO1, CD180, GNPTG, H2BC20P, HOXA11, F12, HARS2, CHPF, DCTD, CALHM2, PMF1, TMEM150A, EXOSC8,
IL27RA, ATN1, RP4-740C4.5, DMTN, XXBAC-BPG246D15.9, LAMA2, MANEAL, TSPAN6, ASAH2B, ODAD2, CDX2, HTR7, SPAG7, CPNE7, RBX1, NPEPL1, MALL, GSK3A, SLC25A26, RCC2, MAPK13, ZNF777, RNF214, MKX, CTBP1,
SLC25A21, GTF3C6, FBXL19, RCC1, MPDU1, ELFN1, RCHY1, VPS72, TOR1A, UBXN8, SLC3A2, NFKB1, SEPHS1, UBTF, LZTS2, WDR6, ADORA2B, PHF19, KIRREL3, CYB5D1, PRR12, AL023875.1, IQANK1, MEPCE, TFAP4,
ATF5, TFB2M, BID, GCNT3, ARSB, MAGEA2, TRIP6, MAGOHB, TIAL1, TMEM80, VMA22, CLIC1, CMC4, ARLN, ITPKC, WTAP, SMIM10L1, SRSF8, VPS33A, MSL1, USP40, ZNF8-ERVK3-1, KAT2A, CDCA7, EEF1AKMT2,
TGDS, RCN1, CCDC86, NDEL1, MACROH2A2, TMEM107, LRRC41, LTAP1, GCSH, MCM5, IRX4, ZNF653, PSPH, HOXB4, HS3ST1, PLAU, SLC6A9, TGFB1I1, RP11-33O4.2, RARG, JADE2, SNX17, ZBED2, CD300C, TEAD2

Gene set: Histone Deacetylases Hdac1 Decrotonylases GSE96035 1
Study: GSE96035
